Set: POGZ
Organism: Homo sapiens
Source: Harmonizome dataset CM4AI KOLF21J CRISPRi Gene Perturbation Atlas
Set type: gene perturbation
Association: gene-gene perturbation associations by differential expression of gene A following perturbation of gene B
Measurement: gene expression by RNA-seq
pogo transposable element with ZNF domain. The protein encoded by this gene appears to be a zinc finger protein containing a transposase domain at the C-terminus. This protein was found to interact with the transcription factor SP1 in a yeast two-hybrid system. Alternatively spliced transcript variants encoding distinct isoforms have been observed. [provided by RefSeq, Aug 2010] (NCBI Entrez Gene Database, 23126)

Increased expression (251):
ZACN, CACNA1F, GDF9, UTS2B, SLC51B, PTGFR, LECT2, ROM1, P2RY2, PIK3CG, BBS9, CRB1, BTK, CELF3, ARL5C, TBC1D3L, CCDC83, RHOJ, RAD9B, GRM6, CXorf58, GBX2, P2RX2, PLA2G2A, GPT,
SSTR1, OR5A2, KRT26, FXYD3, BTLA, NRN1, PIGZ, NYAP2, SCG2, ADGRE3, AMIGO3, CYP2E1, DDN, LRRC53, SLC15A5, KLLN, RASSF6, GAD1, GRIFIN, TBATA, MISP, SOWAHB, CX3CR1, ITIH2, RNASE9,
CD69, SPDEF, PECAM1, SULT1A4, ZFP36L1, UNC45B, MAS1, AKAP19, H3-5, GRK2, AVPR1A, ASB5, SERPINA1, UGT2B7, F5, LOC124901449, FRK, TMEM275, CRACDL, SPMIP9, PNMA6F, LINC02268, CIMIP3, H2BK1, SMIM31,
H3C3, TEX13D, CFAP206, PTH, C9, CHODL, MAGEB3, MAGEB2, CLDN2, PRB3, CDX1, LOC390937, PVRIG, SLC22A11, C3orf80, CALCA, CLDN22, S100G, CDK5R2, CREB3L3, MYH15, TLR7, IL4, AMHR2, MEOX1,
MEP1A, RDH16, LCN1, DMRTA2, KCNC2, ZNF474, SCNN1B, PRSS55, OR13A1, GSTA1, ACSM5, SYNGR4, SUN3, POU3F3, LY9, POU3F2, FUT6, CHRM1, GPBAR1, RHAG, FAM135B, CFI, BPIFB4, SERPINB10, C16orf78,
TESPA1, CEBPE, CT55, ERICH3, ZNF8, LRRC46, FNDC1, TREH, ENDOU, CABP5, CCDC27, PCDHGA2, MORC1, ANKS4B, NT5C1A, LYZL4, MOS, NYX, PPP1R3G, PSMA8, SLC34A3, FAIM2, GAB4, TMPRSS12, EOMES,
GPC4, TGM6, TGM4, EFCAB3, TYR, ANGPTL6, SNTN, IL17B, VPREB3, PRTN3, RP1, GNB4, FOXP3, GPRC5D, NPY2R, RIIAD1, LARS2, ETAA1, PLA2G10, APTX, CNTN2, PLBD1, AKAP8L, CDC42, RPAP1,
ADARB1, SACK1F, DNAJA1, PLEKHH2, IGSF11, SMC1A, AKAP13, TENT5C, FAM110B, NOTCH2NLA, METTL3, SAP30BP, SOAT2, TTLL9, GPR179, R3HDM2, CALCB, COLGALT1, NIN, SYT15B, CDO1, BLACAT1, MOG, ZNF654, RNF185,
GMNC, RNF168, CDC37, SPAG1, BLTP2, NUCLEOLIN, ALKBH4, SULT1C2, IQANK1, POC1B-DUSP6, EFCAB11, ACAT1, CLPTM1L, CNTD1, CMYA5, ATP6V1A, METTL5, FRY, PPRC1, MAP2, NIPAL2, BAG2, HNRNPLL, ZNF572, DOC2A,
PDZRN3, HGH1, INHBE, BIRC6, IFT88, CABP1, FAXC, ZNHIT6, ARHGDIB, LGSN, FCN3, F2, TSHR, SNRNP200, PAIP1, BOLA3, MINK1, PARP8, TTLL6, NBEA, MTHFD2L, CRYM, MAP3K21, GNGT1, PATZ1,
NUDC

Decreased expression (133):
- SLFN5 (schlafen family member 5)
- ARHGAP30 (Rho GTPase activating protein 30)
- SRRM5 (serine/arginine repetitive matrix 5)
- TMEM171 (transmembrane protein 171)
- FOXJ1 (forkhead box J1)
- CLCN1 (chloride voltage-gated channel 1)
- LRRC8B (leucine rich repeat containing 8 VRAC subunit B)
- LAMC2 (laminin subunit gamma 2)
- CHCHD1 (coiled-coil-helix-coiled-coil-helix domain containing 1)
- TLK1 (tousled like kinase 1)
- POGZ (pogo transposable element derived with ZNF domain)
- RSKR (ribosomal protein S6 kinase related)
- STX5 (syntaxin 5)
- OTOG (otogelin)
- RPL27A (ribosomal protein L27a)
- MS4A15 (membrane spanning 4-domains A15)
- SLC28A1 (solute carrier family 28 member 1)
- CLPSL1 (colipase like 1)
- BHLHE40 (basic helix-loop-helix family member e40)
- EBF2 (EBF transcription factor 2)
- CACNA2D4 (calcium voltage-gated channel auxiliary subunit alpha2delta 4)
- OPRL1 (opioid related nociceptin receptor 1)
- CD300A (CD300a molecule)
- UNC93A (unc-93 homolog A)
- PDF (peptide deformylase, mitochondrial)
- LMNTD1 (lamin tail domain containing 1)
- IGSF22 (immunoglobulin superfamily member 22)
- IDO2 (indoleamine 2,3-dioxygenase 2)
- FAM43B (family with sequence similarity 43 member B)
- CPED1 (cadherin like and PC-esterase domain containing 1)
- CES3 (carboxylesterase 3)
- LIPH (lipase H)
- ENTHD1 (ENTH domain containing 1)
- PPBP (pro-platelet basic protein)
- SLC4A9 (solute carrier family 4 member 9)
- PVALEF (parvalbumin like EF-hand containing)
- LPAR5 (lysophosphatidic acid receptor 5)
- ZNF839 (zinc finger protein 839)
- ERICH6B (glutamate rich 6B)
- RAD51AP2 (RAD51 associated protein 2)
- EFCAB12 (EF-hand calcium binding domain 12)
- AGAP2 (ArfGAP with GTPase domain, ankyrin repeat and PH domain 2)
- ERVV-2 (endogenous retrovirus group V member 2, envelope)
- DCDC1 (doublecortin domain containing 1)
- OGDHL (oxoglutarate dehydrogenase L)
- NAPRT (nicotinate phosphoribosyltransferase)
- TXNDC16 (thioredoxin domain containing 16)
- ABCG2 (ATP binding cassette subfamily G member 2 (JR blood group))
- TSSK6 (testis specific serine kinase 6)
- SERPINF2 (serpin family F member 2)
- CHRNA9 (cholinergic receptor nicotinic alpha 9 subunit)
- TTC39C (tetratricopeptide repeat domain 39C)
- CLPSL2 (colipase like 2)
- BICC1 (BicC family RNA binding protein 1)
- PSME1 (proteasome activator subunit 1)
- FGD5 (FYVE, RhoGEF and PH domain containing 5)
- LRFN3 (leucine rich repeat and fibronectin type III domain containing 3)
- ZNF414 (zinc finger protein 414)
- ZNF470 (zinc finger protein 470)
- GRAMD2B (GRAM domain containing 2B)
- LGR4 (leucine rich repeat containing G protein-coupled receptor 4)
- MYO9A (myosin IXA)
- EBF4 (EBF transcription factor 4)
- CACNG2 (calcium voltage-gated channel auxiliary subunit gamma 2)
- PADI4 (peptidyl arginine deiminase 4)
- FSTL4 (follistatin like 4)
- AGAP1 (ArfGAP with GTPase domain, ankyrin repeat and PH domain 1)
- CSNK1G1 (casein kinase 1 gamma 1)
- OVOL1 (ovo like transcriptional repressor 1)
- USP15 (ubiquitin specific peptidase 15)
- DAPK3 (death associated protein kinase 3)
- TGFA (transforming growth factor alpha)
- NAA25 (N-alpha-acetyltransferase 25, NatB auxiliary subunit)
- RAB5A (RAB5A, member RAS oncogene family)
- SLC43A1 (solute carrier family 43 member 1)
- MAP3K1 (mitogen-activated protein kinase kinase kinase 1)
- WARS1 (tryptophanyl-tRNA synthetase 1)
- ASRGL1 (asparaginase and isoaspartyl peptidase 1)
- ZNF585A (zinc finger protein 585A)
- STYK1 (STY kinase 1)
- ZSCAN20 (zinc finger and SCAN domain containing 20)
- FTL (ferritin light chain)
- CRADD (CARD and death domain containing adaptor protein)
- NAGA (alpha-N-acetylgalactosaminidase)
- KCTD6 (potassium channel tetramerization domain containing 6)
- F10 (coagulation factor X)
- RAB27B (RAB27B, member RAS oncogene family)
- SPSB2 (splA/ryanodine receptor domain and SOCS box containing 2)
- DNM3 (dynamin 3)
- PDE3B (phosphodiesterase 3B)
- TSPAN15 (tetraspanin 15)
- NID1 (nidogen 1)
- C3orf18 (chromosome 3 open reading frame 18)
- HTR1E (5-hydroxytryptamine receptor 1E)
- ERN2 (endoplasmic reticulum to nucleus signaling 2)
- ITIH4 (inter-alpha-trypsin inhibitor heavy chain 4)
- LYPD6B (LY6/PLAUR domain containing 6B)
- DGUOK (deoxyguanosine kinase)
- CRY2 (cryptochrome circadian regulator 2)
- CCNE2 (cyclin E2)
- TFF3 (trefoil factor 3)
- HPD (4-hydroxyphenylpyruvate dioxygenase)
- SYNPO2L (synaptopodin 2 like)
- POLL (DNA polymerase lambda)
- TYW1 (tRNA-yW synthesizing protein 1 homolog)
- FGD6 (FYVE, RhoGEF and PH domain containing 6)
- CSDE1 (cold shock domain containing E1)
- PLEKHA5 (pleckstrin homology domain containing A5)
- SLC24A4 (solute carrier family 24 member 4)
- LHFPL6 (LHFPL tetraspan subfamily member 6)
- LMNB2 (lamin B2)
- GRIN2D (glutamate ionotropic receptor NMDA type subunit 2D)
- GRHL3 (grainyhead like transcription factor 3)
- PTPN2 (protein tyrosine phosphatase non-receptor type 2)
- KNSTRN (kinetochore localized astrin (SPAG5) binding protein)
- FOXB1 (forkhead box B1)
- RENBP (renin binding protein)
- ZCCHC4 (zinc finger CCHC-type containing 4)
- WDR89 (WD repeat domain 89)
- NBPF3 (NBPF member 3)
- ADD2 (adducin 2)
- POLD4 (DNA polymerase delta 4, accessory subunit)
- CREBBP (CREB binding lysine acetyltransferase)
- WDR86 (WD repeat domain 86)
- C2CD2 (C2 calcium dependent domain containing 2)
- MPHOSPH9 (M-phase phosphoprotein 9)
- KCNE3 (potassium voltage-gated channel subfamily E regulatory subunit 3)
- ZNF691 (zinc finger protein 691)
- STAG3 (STAG3 cohesin complex component)
- TMSB15B (thymosin beta 15B)
- POT1 (protection of telomeres 1)
- VGF (VGF nerve growth factor inducible)
- LRRC41 (leucine rich repeat containing 41)
